# GSE80780 Beta3-vs-Beta4 Hs Islet

Organism: Homo sapiens
Source: Enrichr library Diabetes Perturbations GEO 2022
Set type: genes differentially expressed in disease samples or models against controls
Resource: https://appyters.maayanlab.cloud/#/Gene_Expression_T2D_Signatures

Up-regulated or higher (199):
ABLIM3, ACSS1, ADAM21, ADAMTS5, ADGRF4, ADM5, ADORA1, ADORA2A, AEBP1, ALG6, ALPK2, ARL6IP6, ARPC4-TTLL3, ASIC2, ATP6V1G2, AZU1, BASP1, BIVM-ERCC5, BLOC1S4, BMP3, BTN3A3, C1QTNF7, CACNA1F, CAMKV, CARNS1,
CCDC106, CD300LG, CDC42EP1, CDH18, CDH20, CDH24, CDHR4, CDK2, CEP295NL, CFAP57, CHURC1-FNTB, CLPS, CLVS1, CNTN5, COL24A1, CP, CPO, CRIM1, CRLF1, CSGALNACT1, CYBB, CYP17A1, DCLK1, DLGAP2, DNAH10,
DNASE1L3, DOCK6, ENC1, EPHB4, EVI2B, FAM151A, FAM187A, FAP, FAS, FCAMR, FKBPL, FLG, FNDC7, FRMPD4, GAL3ST4, GALNT13, GALNT18, GCG, GCOM1, GFAP, GJB3, GLI3, GOLGA6L10, GOLGA6L2, GOLGA8G,
GOLGA8O, GPR156, GPSM3, GRIP1, GUCY1A2, HCLS1, HDAC10, HPCA, HSD3B2, HSPB6, ICAM3, IFI44, IGSF9B, IQGAP3, ITM2A, KCNA6, KCNIP2, KDM8, KIR3DS1, KLHL13, LCT, LIFR, LINGO2, LPXN, LRRC37A,
LY75-CD302, MAF1, MAGEC1, MAP10, MATK, MCCD1, METTL18, MKS1, MPV17L2, MTHFSD, NAALADL1, NAGS, NBPF26, NCAN, NPY, NWD1, NXPE1, OR2T1, OR51G1, PCDHA12, PCDHGB3, PLCB3, PLEKHG4, PMS1, PPP1R1B,
PPY, PRICKLE1, PRSS16, PSAT1, PSD2, PTGFRN, PTPRD, PTX3, PUDP, RASA3, RCE1, REG1A, RFPL3, RGPD4, RIBC2, RIMBP3B, S100A1, S100Z, SARS2, SCRT1, SCTR, SEMA3F, SERINC4, SERTM1, SH3RF2,
SHISA4, SLC12A3, SLC13A5, SLC22A13, SLC22A14, SLC27A3, SLC28A1, SLC43A1, SLC5A11, SNX8, SOX9, SPIN2A, STMN2, TANC1, TAS2R46, TCF15, TCF19, TFB1M, TFPT, THSD7A, TMOD4, TMTC4, TNFRSF10D, TOMM40L, TRIP10,
TRMT61A, TRPM2, TTI2, TTLL11, TVP23C-CDRT4, UNC45B, UNC5C, VCAN, WFIKKN2, XKRX, ZFP2, ZFP69B, ZNF214, ZNF221, ZNF239, ZNF284, ZNF319, ZNF324B, ZNF704, ZNF804A, ZP1, ZSCAN20, ZSWIM2, ZWINT

Down-regulated or lower (196):
ACE2, ACOT7, ACSM5, ACTN2, AGT, AMDHD1, AMHR2, AQP3, ARAP2, ASAP3, ASPM, ATP2B3, B3GAT2, BATF2, BCKDHA, BCL2, BCL6B, BMP2, C2CD4D, CADM3, CALCA, CARD11, CBLN4, CCR4, CD160,
CD9, CDRT4, CFB, CLDN10, CMKLR1, CNTNAP3, COL11A2, CORO6, CSF1R, CTAGE15, CTAGE4, CTRL, CUZD1, CYP2F1, CYS1, DAB2IP, DHRS3, DLL1, DNAH3, DNAJC17, DPYD, EFEMP1, EIF3CL, ELAVL3, EMILIN3,
ERFE, ERICH4, ERLN, FAM20C, FBF1, FBXO43, FDXACB1, FGF17, FGF20, FOSL1, FOXA3, FOXN4, GABBR2, GABRA2, GFRA1, GNMT, GOLGA6C, GOLGA8F, HGD, HLA-DRA, HNF4A, IGSF9, ING4, KAZALD1, KCNA5,
KCNJ10, KCNK9, KCTD4, KIAA1210, KIF12, LAD1, LCP1, LGR6, LOXHD1, LRRC25, LRRIQ3, LTBP4, LYPD4, MACROD1, MAPK4, MEF2C, MET, MFAP3L, MFSD6L, MIA2, MLPH, MPEG1, MPO, MSMP, MUC4,
MYH13, MYL9, MYOG, MYOZ3, NDUFC2-KCTD14, NHS, NLRP11, NPC1L1, P4HA3, PCDHA1, PDE1C, PHGDH, PHLDB3, PKD2L1, PLA2G4F, POC1B-GALNT4, POLD1, PPARGC1A, PPP1R1A, PRDM1, PRKG1, PROX2, PRR19, PRSS3, PTGES3L-AARSD1,
RAX2, RFESD, RIPK4, RNASE1, RNF148, ROBO3, RPGRIP1, S100A11, S1PR2, SALL1, SBK1, SCNN1A, SDC4, SERPINA6, SERPINE2, SGK2, SH2D5, SH3RF1, SHC3, SIRPA, SLC17A7, SLC26A5, SLC2A10, SLC44A4, SLC5A4,
SLC8B1, SLITRK6, SOCS3, SOST, SPATA31A6, SPDYE6, SPHK1, SPMAP2L, SST, ST8SIA2, STAB1, STARD5, STON2, STRA6, SUSD2, SYDE2, SYNM, TBC1D3B, TENM2, TERB1, TGFBR2, THBS4, THY1, TICRR, TIMP3,
TMED6, TMEM221, TMEM223, TNS4, TPBG, TPSB2, TTC9, TTLL6, U2AF2, UCP2, UPP2, VASH2, VWA3B, ZDHHC22, ZFP69, ZGLP1, ZNF208, ZNF691, ZNF823, ZNRF1, ZYG11A

Study: GSE80780
